Organism: Homo sapiens
Source: Harmonizome dataset Carcinogenome Chemical Perturbation Carcinogenicity Signatures
Set type: small molecule perturbation
Association: gene-small molecule perturbation associations by differential expression of gene following small molecule perturbation
Measurement: gene expression by L1000 assay

Increased expression (728):
ADRB2, PLS1, UBQLN2, MOK, LOXL1, PPARG, INPP4B, PNKP, MAP7, P4HTM, RELB, TREM1, PHKA1, TIAM1, ATP11B, KDM5A, EPN2, SLC25A13, KIFBP, TLR4, MAMLD1, DENND2D, OXCT1, ADGRE5, SH3D19,
SSBP2, GET1, PGAM4, ETS1, CAPN1, SPAG7, MUC1, RALB, PARP1, NOSIP, AARS1, ZBTB35, GRB10, PPP1R3C, CYCS, PYCR1, GPER1, TMPRSS3, KLHL9, CDK4, KLRC1, TCERG1, KCNK1, SDHB, BAD,
PRPF3, ZBTB5, CDCA4, CCL2, SNX7, GCHFR, LDHB, NT5M, GTF2E2, EPHX2, BTAF1, PCOLCE2, DCUN1D4, CXCL2, CKB, DHX29, CEBPZ, PGRMC1, CDKN2A, CPA4, PCCB, HACL2, TARS1, PJA2, NUP155,
VEZF1, TLR3, INSIG1, DYNLT3, MBNL2, ADAMTS1, MRPS30, CUEDC1, TOM1L1, KRT34, CDC42EP4, TCF12, GLRX, DMXL1, HOXA10, TFDP2, SLK, HAS2, ARPP19, EDN1, TXNRD1, RRAS, PCBD1, CXCR2, ACOX1,
ATP6V1B2, STK26, PER3, KCNJ15, CHMP6, UNC119B, MGAM, CARMIL1, DNMT3L, GRID1, SERPINB1, LEPROTL1, LHFPL2, MRPL42, KCTD11, RAB32, CREG1, EGR1, C5AR1, SPINK1, SLC22A4, PLAGL1, OGDHL, DMPK, HOOK2,
ABCB6, PAIP2B, SKIC3, RAD50, ITGB6, ADIRF, NFE2L2, COL11A1, EID1, TIMM17B, CTSE, STAG2, GSTA1, HMGA2, FBXO38, ST6GALNAC5, HMGCR, ZIC1, GABPA, RBM10, PLPP3, DDX1, IL3RA, CCRL2, TMEM185B,
ZBED2, NEBL, BTK, WNT5B, CBR1, PHC1, MTG1, FZD5, STUB1, RDH5, SENP2, GPC4, ABCC4, CNRIP1, SRBD1, GPC3, HAND2, ATP5F1B, TMEM267, YKT6, RAB4A, KIF4A, PGM1, ATP2B1, ACTC1,
RANBP2, GSK3B, SHOC2, GNA15, ZFYVE21, ADORA2A, RNF44, ACE2, SULT1C4, NRAS, TRIM66, TRMT11, ARL14, TOPORS, LAMP3, SLC35A3, MAPK7, MED21, SLC14A1, COX7A1, CKMT2, PCM1, IL1RN, HSD17B14, ENTPD5,
POLR2D, KDELR3, SYNRG, CEP70, SERPINB6, PIK3CB, VWA1, DIXDC1, OCRL, HIBCH, TMX2, DHRS4, TCTA, GPD2, SMPDL3B, MYBPC1, PPFIBP2, TBCB, TAC4, RAB11FIP2, ASNS, UGT8, ENDOG, CCT7, LPIN1,
ATP1A2, AGTR1, THBS4, ACVR2B, TPD52L1, PI4KA, EXOC3, SLC33A1, UQCRFS1, DCTN4, BAG2, DHDDS, ZDHHC11B, ZMYM2, AP3B1, CRIP2, ACSM3, TBX3, TIRAP, WAPL, SELENOT, DRD4, UBE2S, SNX16, ZNF84,
TAF7, CASC3, CDC123, EZR, INF2, DOCK4, FAM107A, STAT1, KLF13, BAZ2B, CSK, MIOS, BBS10, SAP130, KCNE4, LEFTY2, TTI2, PRUNE2, IFI35, ECHDC1, MB, LTF, NPR2, SSPN, OGFOD2,
CGRRF1, HSPA4, CDC45, PRKAA1, SPON1, ECD, GATM, CRELD2, ENPP4, ATP6V1E1, DENND5A, P4HA2, PYGM, HTATIP2, SPRED2, NDUFB7, ZNF226, ANXA13, TDP1, ZNF185, PGM3, SEPTIN10, TSEN34, CD36, PCID2,
WDR7, PLEKHB1, SOWAHC, PLCE1, NFIL3, MFN1, LOC102724560, KLHL41, BAG3, ZKSCAN2, LRRC59, NLRP4, ORMDL2, BBOX1, MLYCD, RALA, CWC25, PRPF8, CCR1, ANK3, CFH, ACBD4, APOL6, GNB1, UBR7,
SCRN3, TFEC, ELAC2, MEOX2, PLPP6, S100A14, SDF2, RECQL, USP21, ADIPOR2, IGF2R, RAB23, FSTL3, CLIP4, CKM, GZMB, TBC1D19, ANKRD49, HEMK2, MYL2, C2CD5, SLC25A11, COL4A1, CCL7, AGR2,
RNF41, NBAS, GARRE1, CYFIP2, SGMS1, CCNT2, DRC9, MCOLN3, TNNI1, ALOX5, KRT13, AQP1, CNDP2, AIFM1, AADAC, SYNC, FAM8A1, PFKL, MCM3, CDK1, KRT33A, CLDN18, GIN1, PCK2, GPRASP1,
MT1M, DDX46, PDZRN3, TMEM187, COL4A3, ANKRD27, HNRNPM, PDK2, TMEM243, PFKM, LMAN1, WDR25, MYO5C, VRK2, ZDHHC6, TBC1D17, APOM, KLF2, PARP16, FFAR2, SLC35F5, NDUFS6, EVL, MSH6, DOCK1,
PLEKHO2, VGLL4, LTN1, IL11RA, CHD1, USP8, ITK, SCARA3, PILRB, CCL18, HLCS, PCYOX1, F8, TRIM6-TRIM34, FLNB, MAGED1, GNLY, TSLIG3A, GIPC1, OAS2, STK38L, BMS1, UFL1, VEGFC, PRKACB,
SCGN, INPP5A, ARAF, CALCOCO2, UPF2, DHX57, YAP1, COL1A2, TLR1, SLC26A2, GCA, CEP55, SLC16A7, PRKRA, RNF38, PSRC1, CTAGE8, PLEK, MAPKAP1, PPP2R1A, HSD17B1, MYL1, SGSM3, KLRF1, NTSR2,
MAPKAPK3, SNTA1, TSPAN12, ITPRID2, MTARC2, TMBIM1, TSPAN1, BMAL2, ADI1, LIN28A, POLG2, ZNF227, PLPP1, MARS1, SYNPO2L, KIF5C, RPF1, MFAP2, CCDC6, MGLL, KRT6A, WRAP73, HNRNPH2, MORC3, TVP23B,
PFKP, CCDC28A, ITPR2, EML4, RTL8C, P2RX4, HBA1, ZFY, CWH43, ETV1, SLC5A12, C1GALT1, ZNF22, MED15, HLA-DRB4, SLC5A1, HMGN3, LCK, FAM168B, HSPB7, ECI1, MOB1A, MAN2A1, PSMC4, FGF13,
LYSET, PCK1, RAB27A, ACOX2, SAMD9, MCCC1, WDR91, CCR9, WARS1, STXBP3, NINL, HOXC10, MSN, ZBTB6, CLEC5A, IDO1, MEOX1, NARS1, MOGS, NOP10, FOCAD, NNT, MS4A1, ACO1, COL9A3,
RNF34, SETMAR, PPP1R12A, HBB, PSAT1, ATXN7L3B, SPATA17, CRYAB, TTK, SLC39A4, PI15, KIT, THAP4, ENDOD1, FYN, LMCD1, RGS9BP, CREBZF, TPCN1, RWDD2A, RGS18, CD1B, ZBTB20, CASQ2, PRKAB1,
LRBA, PRKCH, ACTA1, PSD3, AKR1C3, PYROXD1, PON2, SH2D4A, CLU, INSL4, FMR1, PTPN20, HDAC4, LPCAT1, SNN, PDZK1, AGBL2, MLEC, FAT2, TNNT1, MFAP1, TRAPPC8, SIRT1, MICALL2, PGC,
SAR1A, TRIM21, INPP1, HOXD9, COMMD10, GATD3, MAP7D1, FPR2, CD40, JRKL, LGR4, RC3H2, GPKOW, RAMP3, CFHR5, BCAP31, MYH2, PLA2G7, POP5, SYPL1, IL1A, CDC37L1, RGPD2, GNG12, SCRN1,
RDX, RBFOX2, TFF2, TRIM16, DDX10, PRRX1, ID4, SMAD6, TFDP1, IL13RA1, ACACA, SLC1A4, DRAM1, HMMR, SLC49A3, ENPP2, SOX4, MBNL1, TRIL, SPARC, CSRP3, CSDC2, TMPRSS11E, ENO3, TCF21,
CCL8, ACSM2A, DDAH2, OSGIN2, TCEAL9, PPP1R9A, NDUFV1, SPX, TPM2, INTS13, IPO8, ULK1, EPB41L4A, AFG3L2, COPB2, MYL6B, PMS1, SMAD7, FOXC2, ADO, LILRA5, HSPA14, PDK4, MTREX, SEPHS1,
CLIP3, DNMT3A, PRPF18, CAPN6, COBLL1, PLBD1, TPM1, CDC42EP3, CASP9, TIPARP, LMO7, SLC10A3, FARSA, CR2, CDC23, NCBP2, LOC124900275, SCYL3, LRP2, HLA-DRA, COX6A2, ZBED8, CPSF4, TMOD3, SIPA1L1,
KIF11, MMP23B, SPAG1, WLS, ZAP70, MYOT, SNED1, NCK1, FABP4, ZNF12, PADI3, MRPL19, TNKS, TK1, CYP3A5, TRIP13, MICU1, PHIP, KIAA0232, FAH, DIABLO, ZNF365, MTMR4, GOLGA4, SERPINA1,
TEX261, SEC62, WT1, SYNJ2BP, WDR70, TRIM23, DUSP11, MYH7, PREPL, NAGK, SEC24C, RAB3GAP1, FMO1, WBP2, C1GALT1C1, MAOB, HOXA7, MAPK9, KCTD9, PBK, FRAT2, NMI, CHRDL1, TBC1D8B, LUC7L3,
CXCL11, AOPEP, ARL2

Decreased expression (984):
ITFG1, PPP2R3C, TIMM9, PPP2R5E, IARS2, ENOPH1, PRCP, CCDC86, GDF15, COG7, YTHDF1, GRWD1, BDH1, BLMH, GTPBP8, TLE1, PRKCD, PCNA, CD58, TARBP1, GNAS, LRRC41, TOMM34, UBE3C, LBR,
CEBPA, KIF14, TSEN2, LSM5, EIF3I, POLR3E, SPCS1, RPIA, GALE, SMARCD2, CALM3, TCTN1, METTL9, ZW10, MRTO4, YWHAB, NFKBIE, NVL, NPDC1, ORC6, IFT52, IER5, IER3, TTI1, MTHFSD,
NME6, NT5DC2, PSMA3, F2R, DEGS1, MRPS10, EIF5, EXT1, NUDCD3, NAGPA, SDAD1, RNPEP, CTSA, DDIT4, FUT1, ABHD18, PALB2, TMBIM4, THAP11, LCMT1, ZNF274, CD200, SYCP1, HEATR3, TRIM13,
DNAJA2, CAMK2N1, LPGAT1, AUNIP, SPDEF, RTCA, HSD17B10, NFATC2IP, ATP7B, OGFOD1, TENT5C, DBF4B, RFC2, DSN1, HEXB, ADORA2B, TM9SF3, NPIPA6, SLC12A8, ADAP2, CPOX, UBE2C, GSTCD, RPS6KA4, KIF21B,
MRGBP, TRMT2B, SNRPE, ZFP36, THOC7, UGDH, RAB30, PRKCQ, COPS4, DIP2A, CUL1, BNIP3L, DSG2, IFNB1, CTSB, NEUROD6, NBPF3, TARS2, KDM8, UTP25, ATG14, SUV39H1, GPC1, JUN, PTGES,
EIF2D, ACKR2, CAPN15, FAAP24, PODNL1, CDC42, SH3BGRL3, APH1A, URB2, RNF39, GINS4, ARPC5, INTS3, PARK7, COG4, STAU1, ZMAT3, CFDP1, ERBB2, KIF5A, HYOU1, DHRS3, ZNF512B, FCHO1, RPGRIP1,
ACKR5, RAB6B, HAUS2, PPP4C, GATB, MRPL3, CNIH1, RBP3, TFAP4, RFXAP, BLVRA, METRN, TNFSF4, ZDHHC7, NEK4, MAP3K11, CREBBP, CA7, CYB5R5, ARPC2, CEP43, PHKB, ZNF286A, RNF2, DNAAF3,
MPHOSPH6, ZNF133, YTHDF2, ELAVL4, TAF11, NENF, CHMP4B, FGF21, RBBP5, RTRAF, BCKDK, PPDPF, MYC, TCHH, OSER1, MAGI1, MSANTD2, IFRD2, PHACTR4, BAZ1A, LMAN1L, RASL10A, UBE2Q1, ANGPTL8, FBXW7,
ZBTB24, RAB36, MEAF6, BFAR, LRRC8D, SLC17A7, DPF3, TEX13B, OR1D2, RGS19, FAM131B, MRPS11, STXBP5L, DPM1, VPS11, CCNH, SLC35E3, GTF2H3, OTUD3, PLK2, PIGK, ZNF611, B4GALNT1, CAPZA1, RCC1,
PECR, KPLCE, MRPS15, CHIC2, ADRM1, GGA2, CIAO2B, ITPA, MYLK, GMFG, GRIN2A, ALPK1, TRAPPC2L, PKD2L1, IRF2BP1, ASCC3, PDE8A, FTH1, PPID, ZNF74, TBC1D16, DHX35, ZDHHC24, DAAM1, STX16,
EMC8, PFDN4, TFPI2, LOC124907782, PPCS, PPA2, TMEM50A, SPATS2, TMEM258, EDEM1, SLC9A8, GRIA3, RNFT1-DT, VAPB, SEMA6C, CBX4, PPT1, CEP135, HMHB1, TMEM248, PIGQ, TBC1D4, RNF125, MAZ, MVP,
FADD, POLK, CD53, MAPKAPK2, UQCC1, PRKACG, PTPN9, CETN1, PAM16, SRSF6, PPP1R8, MAP1LC3B, TMEM132A, AP2S1, PLIN3, METTL25B, PTPRU, CNKSR1, ZNF202, XRCC2, RPL14, DENND4B, RPS8, SERINC3, PSMF1,
SKIC2, KLHDC2, IGF2BP2, TASL, GATC, IFNA21, RNASE6, GPR63, IL25, DNAH9, SYN3, SYNPO2, SUMO4, ZFP64, NOS1AP, RBM3, DZANK1, PDHX, COL15A1, HAUS6, PABPC4, MAP4K4, USP1, TNFAIP8L2-SCNM1, FBRS,
GSTT4, ARHGAP17, DCX, MRTFB, CNOT2, ACOT9, ZNF652, CHST5, PCDH12, HIRIP3, NELL1, STRN4, DPYSL2, ACTR10, EYA3, EBAG9, UBFD1, CDC42SE1, POLR3C, RHBDD3, IFNA6, CLCC1, ERCC4, MRPL9, HMGN2,
CTNNA3, JMJD4, DCAF16, TBCC, FNDC4, NOL10, SUPT3H, TROAP, MAST2, UCKL1, COMMD9, AMPH, ESF1, PCNP, H2AZ1, VASH1, NAA40, KHDRBS2, FKBP10, GNG7, MED31, CAPZB, NCOA6, CITED1, SIRAL2,
GID8, TMEM268, MEPE, MMP24-AS1-EDEM2, GINS1, MRPL37, SLC16A3, FSCN3, FZD6, DDOST, NOPCHAP1, PRR15L, POLR3F, MRPS31, ZFYVE9, SHCBP1, ZMYND8, RAB5C, FAM162A, HPS4, AP1S2, SYNE2, GLT8D1, OPRK1, ATP8B2,
PRSS8, QRSL1, HECTD3, GNG3, POLR1B, PLCB2, ACSBG2, SPG7, TIMM50, LHFPL6, SATB1, NUDT11, UBE2V2, TOP1, HRH2, HMOX2, CDH8, FNDC8, MOCS3, KCTD13, ZKSCAN4, NAA16, NAAA, SERPINF1, ACYP1,
LIF, TMED9, DVL3, GCLM, UBB, ACAA1, SEC31A, RPAP1, INSR, SPAG4, ARSF, AVPR1B, ARFGAP1, CDKL3, ABCC10, ELMO2, SFMBT1, CHKB, GFRA3, FAM20B, TBX5, ADIPOR1, KPNA6, KCNK12, CCND3,
GREB1L, PNPLA3, UFC1, DNAJC7, ARHGEF38, PTDSS1, INHBC, LSAMP, CYB561D2, GOLGA8B, BACE2, IL21, ZNF710, KCTD3, CXCL14, SPANXA1, PRR11, DDX19A, CPTP, TBC1D10B, OR2H1, COQ2, SV2B, DENND4C, NLRX1,
TFRC, ETV6, NKAPD1, RSRC1, KLHL25, ZFP69B, DEF8, TSR3, KANSL1, SKIC8, AP1G1, PCDH8, IBSP, MTSS2, BAX, GTF2F2, TP53BP1, ADORA1, RAB3D, PCMTD2, HLA-E, TNP1, MT-ND5, ERH, CTBP1,
IL27RA, GALNT6, SEZ6L, RPS27L, NELL2, UBE2O, ARL4A, SMCP, TIMM10, CDKL2, PDHA2, CHST12, RAD54L, PSMA6, PAMR1, TRMT9B, UNC13A, SQSTM1, KHDRBS3, NBPF19, CATSPERZ, ADGRA2, QTRT2, DET1, CDKN1B,
CES2, IFT22, TBC1D9B, TMA7, TAF5L, CEP152, OR7A5, FXYD5, PLOD3, NALF2, GOLGA8A, NUDC, ZNF362, CCDC181, ZC3H7B, TM9SF4, POLD3, CBX3, SNRPB2, NISCH, PACSIN1, CDKN2D, DCHS2, MS4A6A, UBE2D3,
DNMT1, PRKG2, TJP3, ERLIN2, DLGAP3, MDM2, SNX27, NFRKB, STARD8, KIZ, CD207, FBXL2, RWDD1, UBE2V1, H1-3, HNRNPD, GPN2, NGLY1, PLA2G2E, GAP43, PABPC3, CELSR2, ZNF688, GBA1, PDGFA,
PRB3, B4GAT1, GAPDHS, POLR1G, COA7, TESC, SPON2, CCL16, RAP1A, BCKDHA, CTNND1, CPE, RELN, GYPC, RAB33A, ACRV1, FLT4, STMN2, TSNAXIP1, NIP7, ZNF394, RAB40C, JRK, ZNF669, AMOT,
ZNF629, NETO2, POLDIP2, CENPF, ARID1A, RASL11B, PRR36, SAV1, GLI3, ACLY, IRS4, CD55, RPL36, GPR52, JPT2, XYLT1, FGF6, VIPAS39, RRAGA, EMC1, SLC35F2, NKX6-1, COLGALT2, SRSF4, EFNA4,
HOXB1, NR2E1, LILRA4, LRP8, CEMIP, ZC3H4, B4GALT3, KRT10, FLCN, MOSPD3, OR2F1, RBBP6, PREX2, KRT83, CHMP1A, NKAIN1, RPS6KA1, MTX1, WDR73, SOX5, CNN2, MGRN1, SRD5A2, RNF123, SOCS4,
IL19, PLXNA1, UNKL, NUP42, LRRC47, MADCAM1, CDK5, SLC4A8, USP4, ADAMTS12, ADISSP, ATP1A4, PXDNL, TMEM212, WSB1, PRPSAP1, OARD1, BEND5, UFM1, AIFM2, ZFP91, TPRA1, EXOSC2, PRELID3A, HTR1B,
MTDH, CDHR2, CLEC11A, ZNF91, PSMD7, CZIB, HS2ST1, ADAM9, ATP1B2, G3BP2, A2M, INPP5B, RNASET2, APTX, PIK3R3, SRGAP2, NCK2, LOC124907837, LCE2B, BPIFA1, WDR3, NBPF10, DMRT1, METTL22, UCP2,
TOE1, CLCN7, ZFR2, IL9R, CDH11, IFNAR1, EPPIN, PARM1, PSG9, S100PBP, CARHSP1, TIGAR, KIF17, TCP11, CLEC4M, CCL20, CPNE2, KRT2, PDS5B, HOXC11, SLC35E2B, USP48, AP1S1, TSPAN14, AGK,
TCTN3, KLF11, SNCA, GDAP1L1, TMX1, FRZB, GRIP2, SEPTIN9, NRDC, CATSPER2, PSMA2, DPY19L1, EI24, PPP3CC, CHAF1A, NRIP2, NDUFV2, RENBP, CACYBP, KLHL18, ZNF816, BOLA2B, LOC102724652, ZYX, ALOX15B,
GNG4, KAT8, PTGS2, HSPA1L, APOBR, ZNF430, HNRNPDL, DRP2, PSG7, CST8, ATP6V0C, LORICRIN, PLEKHO1, C1QL1, WASF1, NDUFB4, HIRA, HAAO, EPCIP, CCDC87, STEEP1, PMCH, PSG2, RNF24, TMC6,
LMO1, PTPRG, LOC128966601, GDE1, MED4, ATP8B1, HPD, EXO5, PLVAP, EMC3, ZNF85, PPFIA3, RAB22A, GABRA3, TAOK1, KRT81, MAPK10, KRT1, PTGER4, CBR3, RIN1, DIPK2B, RIPPLY3, TMEM184C, ZMIZ1,
NDRG3, NUCKS1, NEUROG1, RAB5IF, ALOXE3, RAB15, TAGLN2, KSR1, DCLRE1C, ALLC, GPRC5D, TUBB6, TRAPPC12, POU3F2, DHODH, ZNF337, POLL, NOP56, SNRNP25, SRCAP, FBXO22, CDH10, MRPL46, KISS1, GPR3,
TUBA1B, EIF3CL, TEX13A, QARS1, NPM3, SRRD, GPR21, RANBP17, GNL3, DNAH2, FKBPL, SRMS, SPINK2, RCL1, PTGDR2, PAEP, TRNAU1AP, TRIM49D2, CEBPB, SCARB2, CORT, HINFP, RAB11FIP3, MMP27, FANCF,
ZKSCAN1, NCSTN, NDE1, ALG3, PDF, MYO15A, MED6, CEP162, CASP2, YOD1, POMT2, ITGA4, SEC23B, CA5A, SNX6, TTPAL, NSD3, ATG3, FOXRED2, ZNF559-ZNF177, NDUFC1, PSMC6, CMPK1, CERK, RPL27,
HOXA4, TEX264, SLC14A2, STAT3, FES, PACC1, TOMM6, NABP2, PTEN, SMIM41, SLC38A7, SHBG, ABCF3, GEMIN7, FBXL18, IGFBP1, NPIPB5, ADAM15, RRP7A, OAZ1, MYO16, VPREB1, MATN1, NR3C1, FLT3,
TUT4, TRIM56, USP27X, CBLN1, EFNA3, COL18A1, HGH1, OSTM1, YEATS4, TSHZ2, WNT10B, HDAC11, SNAPC4, ZNF44, UTP20, FPGT-TNNI3K, ANP32B, PINLYP, DECR1, MPPED1, AP5S1, ZNF318, MAGED4B, UBTD1, GADD45B,
SEC61B, ALDH9A1, COPG1, LY6H, DNAH17, SLC22A1, RND1, B3GNT3, KDM1A, ALG5, PIH1D1, ATP5IF1, ALDOC, SNCAIP, ZNF585B, EEF1B2, TSKS, DCAF6, PIP5K1C, RPGRIP1L, MNX1, CCL27, PPP1R9B, GTF2F1, UQCRC2,
RIC8A, AMBRA1, LRRC37A3, VEZT, IL37, CAB39, NOD1, FIS1, FZD8, AIRIM, CNNM1, PCSK2, POLR3K, SLC25A32, HNRNPK, NR6A1, STK11, ANKMY1, NANOS1, ASIC2, PRKAR2A, BYSL, RAD23B, SCAI, UBA52,
EIF3E, BSDC1, STEAP3, DEDD, S100G, ATXN2L, ALG8, MYH10, NOL8

Set: CRCGN011_HEPG2_24H:K01
3-(p-chlorophenyl)-1,1-di?methyl?urea 39.4 um perturbation at 24 h in HEPG2 (Carcinogenome)
